ATP2A3
Homo sapiens, Harmonizome dataset CM4AI KOLF21J CRISPRi Gene Perturbation Atlas

ATPase, Ca++ transporting, ubiquitous. This gene encodes one of the SERCA Ca(2+)-ATPases, which are intracellular pumps located in the sarcoplasmic or endoplasmic reticula of muscle cells. This enzyme catalyzes the hydrolysis of ATP coupled with the translocation of calcium from the cytosol to the sarcoplasmic reticulum lumen, and is involved in calcium sequestration associated with muscular excitation and contraction. Alternative splicing results in multiple transcript variants encoding different isoforms. [provided by RefSeq, Jul 2008] (NCBI Entrez Gene Database, 489)

Set type: gene perturbation
Association: gene-gene perturbation associations by differential expression of gene A following perturbation of gene B
Measurement: gene expression by RNA-seq

Increased expression (217):
ZACN, OR2AG1, GJB4, DIRAS2, GCKR, SFTPB, GNAT3, SLC28A2, KCNE4, PSCA, OR10A2, TOMM20L, SPOCK2, SLC26A7, PRICKLE4, CX3CL1, NXPH4, PPP1R9B, FGL1, WNT3A, OSGIN1, CLEC5A, TMEM121, HBB, OIT3,
SLC10A6, SGCG, PCDHGA11, IL23R, WFDC11, MMRN1, DBH, IRX4, MPP4, CHRNB3, LBX2, B3GNT3, MMP20, ATOH8, CORO6, SLC39A12, CPLX3, ATP1A4, CSNK2A3, ICAM5, SPMIP11, GPX5, GPR35, MUSTN1, TMPRSS3,
DLK2, MOV10L1, ROPN1, GDF6, GDF7, ST6GALNAC1, OTOF, PNMA6F, LOC122526780, ZNF593OS, H3C3, UBE2L5, CALHM5, HTD2, TLE7, ELFN2, GPR84, OOSP2, ALG10B, PTPRC, POMC, SLC22A11, SLC22A16, P2RY2, NTRK2,
TMPRSS11D, HLF, ENPP6, PCDHB10, CBLN3, MS4A13, SLC12A3, OR2L2, ZAN, IL5, IL6, HAPLN2, ULBP1, SLC22A25, ABCC9, C7orf33, HIGD2B, TAF7L, PGR, PFN4, ALDH3A1, C11orf96, SLC25A34, HSD17B13, ERICH3,
EFCAB12, SMKR1, MRGPRE, FAM151A, EREG, ADAM18, PAGE4, CTSS, DNAH12, DMRT1, CHIT1, ZC3H11D, B4GALNT2, EMILIN3, CDH17, TEKT5, VWA7, VWA3A, SERPINA2, TECPR2, CAGE1, ALDH3B2, PEBP4, NGB, CPSF4L,
FZD9, ACTR3C, TMPRSS12, GOLGA8R, CLCNKB, ADTRP, RTN4RL1, BTG4, PRRX1, CARD6, POU3F2, PAGE2B, MB, ZNF835, GH2, CYP2C19, IL33, ECM1, CD177, GNG8, GGN, CXorf58, OXER1, FCN3, TRPM5,
DRC1, RIIAD1, TOPAZ1, TMEM52, PLCL1, LILRB3, SYTL5, ARHGAP40, ONECUT2, EHMT2, CMBL, GALNT3, CNOT2, NAGPA, BHLHE40, SLC60A2, CDC34, IKBKE, SAYSD1, GLOD4, ANO6, TSEN2, ASF1A, ZHX2, TFPI2,
GOLM1, CBLIF, FAM107A, SLC26A3, MUC1, YBEY, NPFFR2, MRPL53, KCNJ2, ALPK2, TBPL2, TRPM1, RPS27A, AGAP5, BPTF, ZNF440, SPINK14, ABCC2, GOLGA6C, MRPL4, MLF1, HNRNPDL, CYP2R1, SMARCC2, LIN9,
LRRC4, ERCC5, ZNF506, YIPF2, LOC122455342, NDUFB10, RRM2, PSMC2, NRL, KCTD10, AARSD1, ITM2A, HAUS2, DCDC2C, UBR3, THAP8, INTS9

Decreased expression (109):
TIE1 TRIM58 FGF20 PLET1 HOGA1 GLUD2 CXCR5 RGS11 ECEL1 BGLAP SULT1A2 CELA2B NAGS LCP2 TTC36 MYO16 UPP2 ACTRT3 HES7 ANO3 CYP2C8 FMO1 DUSP13B UPK2 TM4SF18
DNAI7 PDE2A NRSN1 HAP1 TMEM236 FGR SMPD3 UPK1A BEAN1 CDH6 SEC14L6 GABRA5 SMAD1 CCDC102B NUDT19 ORC1 RBM47 AP2A1 SNN TUT7 POFUT3 ZNF600 ENTPD6 GPR146 RAB27B
EEF1AKMT3 ABCD4 NMI P2RX7 MYO3B DHRS2 CRACDL IGSF6 ADH4 FOSL2 SHBG WWOX CPSF6 SLC39A11 STAT4 KRTDAP CFD ZNF358 POU2F3 SLC35E1 CALY PROB1 CARD14 ZBTB37 CLSTN3
CCT5 IDNK INPPL1 SPDYE17 ZNF592 AFDN SP8 DPP10 RXYLT1 ZNF454 L2HGDH UNC5A KCNJ10 STARD3NL PFKP NFKBIL1 SMPDL3B ADCY6 RBPJ SMAD7 PARL CCAR1 MUTYH IFIT3 MIER1
SLC44A5 NSMCE2 CHST15 INTS1 PLPP3 ISCU TBK1 RAD51B CDRT4
